oxybenzone-3092
Homo sapiens, Harmonizome dataset CMAP Signatures of Differentially Expressed Genes for Small Molecules

Set type: small molecule perturbation
Association: gene-small molecule associations by differential expression of gene following small molecule perturbation
Measurement: gene expression by microarray

Increased expression (97):
ABCB8 ABCG1 ADGRE1 AFF3 ALDH1B1 ALOX5 AMPH ANK2 ATN1 ATP6V0A2 CASZ1 CBR3 CCDC106 CCL17 CCL27 CDC42 CNMD CNTN1 COL7A1 COPE CREM DCAF15 DDR1 DHRS9 DLG4
DLX4 DMP1 DNAH3 DOK5 DPEP2 DRD2 ERG FBXO31 FHL1 FJX1 FOXO1 FRMD4B FUT6 GAD1 GLP1R GMPR GOSR2 GRPR GSK3A GSTM5 H4C6 HDLBP HGF HNMT HYAL1
IFITM1 KCNG1 KCNQ1 KIF1C LCAT LPP LTBP1 MAP4 MMP14 MNMIP1 MRC2 NEBL NEURL1 NR4A1 NUS1P3 PCDH9 PDE1C PDE8B PKNOX2 PLAT PPP1R12B PPP1R37 PRKCE PTGES QTMAN
RASAL1 SLC10A1 SLC22A17 SLC24A1 SLC35F5 SLN SMTN SOX15 SRD5A2 ST6GAL1 STRA6 SYT2 TCL6 THBS1 TMC7 TPMT TYRO3 UBE2I VASH2 XRCC3 YWHAH-AS1 ZER1

Decreased expression (98):
- TPM3 (tropomyosin 3)
- ELSPBP1 (epididymal sperm binding protein 1)
- KCNN1 (potassium calcium-activated channel subfamily N member 1)
- SPINT1 (serine peptidase inhibitor, Kunitz type 1)
- POM121L2 (POM121 transmembrane nucleoporin like 2)
- QSER1 (glutamine and serine rich 1)
- FAM114A1 (family with sequence similarity 114 member A1)
- ZNF696 (zinc finger protein 696)
- JMJD4 (jumonji domain containing 4)
- KIF1B (kinesin family member 1B)
- PLEKHM2 (pleckstrin homology and RUN domain containing M2)
- TMEM53 (transmembrane protein 53)
- POU5F1B (POU class 5 homeobox 1B)
- WWC3 (WWC family member 3)
- FAM135A (family with sequence similarity 135 member A)
- ZNF177 (zinc finger protein 177)
- FOSB (FosB proto-oncogene, AP-1 transcription factor subunit)
- GABRA4 (gamma-aminobutyric acid type A receptor subunit alpha4)
- ZNF32 (zinc finger protein 32)
- ELOA2 (elongin A2)
- SGTA (small glutamine rich tetratricopeptide repeat co-chaperone alpha)
- JAM2 (junctional adhesion molecule 2)
- AGT (angiotensinogen)
- H2BC17 (H2B clustered histone 17)
- TNRC6B (trinucleotide repeat containing adaptor 6B)
- TAB1 (TGF-beta activated kinase 1 (MAP3K7) binding protein 1)
- SETBP1 (SET binding protein 1)
- CTC1 (CST telomere replication complex component 1)
- IMPDH1 (inosine monophosphate dehydrogenase 1)
- ERCC2 (ERCC excision repair 2, TFIIH core complex helicase subunit)
- ATP6V1G2 (ATPase H+ transporting V1 subunit G2)
- ZDHHC18 (zDHHC palmitoyltransferase 18)
- MEFV (MEFV innate immunity regulator, pyrin)
- H2AC13 (H2A clustered histone 13)
- LY6G6C (lymphocyte antigen 6 family member G6C)
- BTF3P11 (basic transcription factor 3 pseudogene 11)
- SCAMP5 (secretory carrier membrane protein 5)
- TMEM120B (transmembrane protein 120B)
- OXCT2 (3-oxoacid CoA-transferase 2)
- B9D2 (B9 domain containing 2)
- EPHA4 (EPH receptor A4)
- ATP8B2 (ATPase phospholipid transporting 8B2)
- SLC20A2 (solute carrier family 20 member 2)
- CEACAM4 (CEA cell adhesion molecule 4)
- NT5DC3 (5'-nucleotidase domain containing 3)
- H3C2 (H3 clustered histone 2)
- MED31 (mediator complex subunit 31)
- TUBG2 (tubulin gamma 2)
- HYAL3 (hyaluronidase 3)
- ZNF34 (zinc finger protein 34)
- STAG3L4 (STAG3 cohesin complex component like 4 (pseudogene))
- CAMK4 (calcium/calmodulin dependent protein kinase IV)
- HDAC7 (histone deacetylase 7)
- STAP1 (signal transducing adaptor family member 1)
- ZNF611 (zinc finger protein 611)
- HAAO (3-hydroxyanthranilate 3,4-dioxygenase)
- ANXA2P3 (annexin A2 pseudogene 3)
- ZNHIT2 (zinc finger HIT-type containing 2)
- ASPSCR1 (ASPSCR1 tether for SLC2A4, UBX domain containing)
- SPHK1 (sphingosine kinase 1)
- HERC3 (HECT and RLD domain containing E3 ubiquitin protein ligase 3)
- GK3 (glycerol kinase 3)
- TM7SF2 (transmembrane 7 superfamily member 2)
- TGFBR3 (transforming growth factor beta receptor 3)
- ZNF322P1 (zinc finger protein 322 pseudogene 1)
- EXD3 (exonuclease 3'-5' domain containing 3)
- DCSTAMP (dendrocyte expressed seven transmembrane protein)
- IFI6 (interferon alpha inducible protein 6)
- ABCB4 (ATP binding cassette subfamily B member 4)
- HROB (homologous recombination factor with OB-fold)
- KIFC3 (kinesin family member C3)
- CRYL1 (crystallin lambda 1)
- FOXO4 (forkhead box O4)
- SMPD2 (sphingomyelin phosphodiesterase 2)
- MYO1E (myosin IE)
- LIN7A (lin-7 cell polarity scaffold A)
- SCN10A (sodium voltage-gated channel alpha subunit 10)
- ITGA2 (integrin subunit alpha 2)
- ENO3 (enolase 3)
- KCNS1 (potassium voltage-gated channel modifier subfamily S member 1)
- LOXL3 (lysyl oxidase like 3)
- P4HA2 (prolyl 4-hydroxylase subunit alpha 2)
- KCNMB1 (potassium calcium-activated channel subfamily M regulatory beta subunit 1)
- LINC00216 (long independently transcribed non-coding RNA 216)
- GNRH1 (gonadotropin releasing hormone 1)
- PPM1E (protein phosphatase, Mg2+/Mn2+ dependent 1E)
- CD34 (CD34 molecule)
- ADA2 (adenosine deaminase 2)
- AP5S1 (adaptor related protein complex 5 subunit sigma 1)
- RPAP1 (RNA polymerase II associated protein 1)
- CPNE7 (copine 7)
- FAAP100 (FA core complex associated protein 100)
- TICAM1 (TIR domain containing adaptor molecule 1)
- THEM6 (thioesterase superfamily member 6)
- NCS1 (neuronal calcium sensor 1)
- COLQ (collagen like tail subunit of asymmetric acetylcholinesterase)
- PCYT2 (phosphate cytidylyltransferase 2, ethanolamine)
- TUFT1 (tuftelin 1)
